Riluzole hydrochloride_SK-MEL-2
Homo sapiens, Harmonizome dataset Tahoe Therapeutics Tahoe 100M Perturbation Atlas

Riluzole hydrochloride perturbation in SK-MEL-2 cell line (Tahoe Therapeutics)

Set type: drug perturbation
Association: gene-drug perturbation associations by differential expression of gene following drug perturbation
Measurement: gene expression by RNA-seq

Increased expression (100):
IGFBP3, AKAP12, PLEC, MYH9, DST, ANGPTL4, EEF2, LOC112694756, FLNA, SFTPA2, RNF213, HNRNPA2B1, NONO, TMSB10, SOX10, SERPINA3, CD59, NFE2L1, SRRM2, ACTN1, HLA-B, MSN, B2M, AMOTL1, IGF2BP2,
CEP250, DDX41, DCBLD2, WWTR1, TCOF1, HDAC9, TNIP1, HDAC4, RPL35A, BHLHE40, HLA-C, ACTN4, OSBPL10, LDHA, STAT1, PTTG1IP, HMG20B, RPL3, HNRNPU, PRKAR1A, RAD51B, PFKP, CAP1, HLA-A, AGAP1,
IGFN1, UBASH3B, CHST11, MELTF, ITGA3, LPP, TAF15, HNRNPH1, SIPA1L1, GALNT2, DBN1, MAML3, SMAD3, VEGFA, SOX6, FN1, IFI6, YWHAG, HNRNPA1, NAV1, SON, IQGAP3, IGF1R, NCOR2, PPFIBP1,
CYB5R3, PDE4D, ACTG1, AFDN, ENO1, HGS, FUS, NUMA1, GUK1, RRBP1, SEPTIN9, ARHGAP5, KMT2D, MACF1, LRMDA, NIBAN2, CTSL, EIF4H, KPNB1, DYNC1H1, HRNR, TPI1, MT1X, TCF20, ARID1A

Decreased expression (100):
- GAPDH (glyceraldehyde-3-phosphate dehydrogenase)
- LSAMP (limbic system associated membrane protein)
- HSPA5 (heat shock protein family A (Hsp70) member 5)
- GOLGA4 (golgin A4)
- FMN1 (formin 1)
- CXCL8 (C-X-C motif chemokine ligand 8)
- GBE1 (1,4-alpha-glucan branching enzyme 1)
- SPAG9 (sperm associated antigen 9)
- HSP90B1 (heat shock protein 90 beta family member 1)
- NAMPT (nicotinamide phosphoribosyltransferase)
- RAB7A (RAB7A, member RAS oncogene family)
- ERO1A (endoplasmic reticulum oxidoreductase 1 alpha)
- PABPC1 (poly(A) binding protein cytoplasmic 1)
- HSP90AA1 (heat shock protein 90 alpha family class A member 1)
- MAP4 (microtubule associated protein 4)
- NEDD4L (NEDD4 like E3 ubiquitin protein ligase)
- TENM1 (teneurin transmembrane protein 1)
- TSC22D2 (TSC22 domain family member 2)
- SQSTM1 (sequestosome 1)
- KMT2E (lysine methyltransferase 2E (inactive))
- MAGI3 (membrane associated guanylate kinase, WW and PDZ domain containing 3)
- NPM1 (nucleophosmin 1)
- ZNF292 (zinc finger protein 292)
- SBF2 (SET binding factor 2)
- ARL6IP1 (ARL6 interacting reticulophagy regulator 1)
- ELL2 (elongation factor for RNA polymerase II 2)
- TAX1BP1 (Tax1 binding protein 1)
- MMP12 (matrix metallopeptidase 12)
- IMMP2L (inner mitochondrial membrane peptidase subunit 2)
- ZFAND3 (zinc finger AN1-type containing 3)
- KMT2C (lysine methyltransferase 2C)
- GPHN (gephyrin)
- GARS1 (glycyl-tRNA synthetase 1)
- HELZ (helicase with zinc finger)
- ATP13A3 (ATPase 13A3)
- PNPLA8 (patatin like domain 8, phospholipase A2)
- RBMS3 (RNA binding motif single stranded interacting protein 3)
- TASOR2 (transcription activation suppressor family member 2)
- SCD (stearoyl-CoA desaturase)
- SEC24A (SEC24 homolog A, COPII component)
- TFRC (transferrin receptor)
- ZCCHC7 (zinc finger CCHC-type containing 7)
- UBE2E2 (ubiquitin conjugating enzyme E2 E2)
- LAMP2 (lysosome associated membrane protein 2)
- CLINT1 (clathrin interactor 1)
- NAP1L1 (nucleosome assembly protein 1 like 1)
- UBR5 (ubiquitin protein ligase E3 component n-recognin 5)
- TFG (trafficking from ER to golgi regulator)
- JMJD1C (jumonji domain containing 1C)
- UBA6 (ubiquitin like modifier activating enzyme 6)
- RABGEF1 (RAB guanine nucleotide exchange factor 1)
- RYBP (RING1 and YY1 binding protein)
- PPFIA1 (PPFI scaffold protein A1)
- ARID4B (AT-rich interaction domain 4B)
- USP3 (ubiquitin specific peptidase 3)
- HERC4 (HECT and RLD domain containing E3 ubiquitin protein ligase 4)
- HMGA2 (high mobility group AT-hook 2)
- ICAM1 (intercellular adhesion molecule 1)
- BCAS3 (BCAS3 microtubule associated cell migration factor)
- KDM5B (lysine demethylase 5B)
- RBM39 (RNA binding motif protein 39)
- DLG1 (discs large MAGUK scaffold protein 1)
- RPS2 (ribosomal protein S2)
- NRG3 (neuregulin 3)
- PUM2 (pumilio RNA binding family member 2)
- MARCHF1 (membrane associated ring-CH-type finger 1)
- MARK3 (microtubule affinity regulating kinase 3)
- NOP58 (NOP58 ribonucleoprotein)
- P4HA1 (prolyl 4-hydroxylase subunit alpha 1)
- PEX5L (peroxisomal biogenesis factor 5 like)
- OXSR1 (oxidative stress responsive kinase 1)
- TFPI2 (tissue factor pathway inhibitor 2)
- RBPJ (recombination signal binding protein for immunoglobulin kappa J region)
- COG5 (component of oligomeric golgi complex 5)
- ASCC3 (activating signal cointegrator 1 complex subunit 3)
- TRIQK (triple QxxK/R motif containing)
- SLC39A11 (solute carrier family 39 member 11)
- MKLN1 (muskelin 1)
- LCORL (ligand dependent nuclear receptor corepressor like)
- SEC31A (SEC31 homolog A, COPII component)
- CHD1 (chromodomain helicase DNA binding protein 1)
- CDK13 (cyclin dependent kinase 13)
- TAF1D (TATA-box binding protein associated factor, RNA polymerase I subunit D)
- CSDE1 (cold shock domain containing E1)
- PSME4 (proteasome activator subunit 4)
- PSMD14 (proteasome 26S subunit, non-ATPase 14)
- DLGAP1 (DLG associated protein 1)
- FHIP1A (FHF complex subunit HOOK interacting protein 1A)
- PAPOLA (poly(A) polymerase alpha)
- WAC (WW domain containing adaptor with coiled-coil)
- FILIP1 (filamin A interacting protein 1)
- BRWD3 (bromodomain and WD repeat domain containing 3)
- GLS2 (glutaminase 2)
- ASH1L (ASH1 like histone lysine methyltransferase)
- AP3B1 (adaptor related protein complex 3 subunit beta 1)
- PNISR (PNN interacting serine and arginine rich protein)
- TUSC3 (tumor suppressor candidate 3)
- RPS6KC1 (ribosomal protein S6 kinase C1)
- MAPK8 (mitogen-activated protein kinase 8)
- PMEL (premelanosome protein)
